Organism: Rattus norvegicus
Source: Enrichr library TG GATES 2020
Set type: genes differentially expressed in rat or human cells and tissues after a compound
Resource: https://toxico.nibiohn.go.jp/english/

Genes (44):
- Meox2 (mesenchyme homeobox 2)
- Etv6 (ETS variant transcription factor 6)
- Kif20a (kinesin family member 20A)
- Rcan2 (regulator of calcineurin 2)
- Hyou1 (hypoxia up-regulated 1)
- Mical1 (microtubule associated monooxygenase, calponin and LIM domain containing 1)
- Stx5 (syntaxin 5)
- Arpc4 (actin related protein 2/3 complex, subunit 4)
- Cdkn3 (cyclin-dependent kinase inhibitor 3)
- Bhlha15 (basic helix-loop-helix family, member a15)
- METTL7A1
- Stxbp5 (syntaxin binding protein 5)
- Fgf1 (fibroblast growth factor 1)
- Sema6a (semaphorin 6A)
- Mbp (myelin basic protein)
- Scarb1 (scavenger receptor class B, member 1)
- Hdhd2 (haloacid dehalogenase-like hydrolase domain containing 2)
- Golt1a (golgi transport 1A)
- Slc25a48 (solute carrier family 25, member 48)
- Fnip2 (folliculin interacting protein 2)
- Phldb2 (pleckstrin homology-like domain, family B, member 2)
- LOC102554026 (uncharacterized LOC102554026)
- Eif2ak3 (eukaryotic translation initiation factor 2 alpha kinase 3)
- Ubd (ubiquitin like modifier D)
- Eif1a (eukaryotic translation initiation factor 1A)
- Ccnb2 (cyclin B2)
- Fstl3 (follistatin like 3)
- Ube2c (ubiquitin-conjugating enzyme E2C)
- Pkib (cAMP-dependent protein kinase inhibitor beta)
- Tmem39a (transmembrane protein 39a)
- Rrs1-ps9 (ribosome biogenesis regulator 1 homolog, pseudogene 9)
- Enc1 (ectodermal-neural cortex 1)
- Vnn1 (vanin 1)
- LOC102554796
- Ssx2ip (SSX family member 2 interacting protein)
- Cenpf (centromere protein F)
- LOC102546432
- Trabd (TraB domain containing)
- Trmt61a (tRNA methyltransferase 61A)
- Igll2 (immunoglobulin lambda like polypeptide 2)
- Zeb2 (zinc finger E-box binding homeobox 2)
- Bmf (Bcl2 modifying factor)
- Ccnb1 (cyclin B1)
- Dnajb9 (DnaJ heat shock protein family (Hsp40) member B9)

Set: 7d TAN
